# C1orf116

Organism: Homo sapiens
Source: CM4AI KOLF21J CRISPRi Gene Perturbation Atlas, Harmonizome

Up-regulated genes (247):
ERMARD, FAM240C, GSC, TSPAN1, AKNAD1, BTN1A1, PRR4, LRRTM1, PSCA, ZNF740, MSC, KCNJ15, LIX1, ITGA11, USP50, TNFRSF9, TRH, PRR23A, CFAP97D1, OR10A2, ATP6V0A4, LRG1, EPX, ATP5MK, OR2AT4,
ZSCAN4, UPK3BL2, ABCA9, TSGA13, ITPRIPL2, SERPINA10, GOLGA8H, PABPC1L2A, MRPL13, PRODH2, CIMAP1B, F2RL2, ARRB2, P2RX3, ALG5, LMOD2, ALDOB, KCNU1, PUS7, PRB4, CD86, H3-5, ANKRD49, EMP1, REEP1,
CENPM, SLC22A11, STX11, CCR6, ABCB11, C10orf95, GSTP1, NUDT17, PTGIR, RAMP3, RAB6C, SOWAHB, P2RX6, HACE1, PHF24, NOTCH2NLR, NKX2-2, SH2D1B, TAS1R1, GPT, FRZB, IFT27, LOC124903372, VRK3, GATA6,
CLMB, CENPK, TIPIN, DRD2, TAS2R19, RAB44, SNW1, RGN, SPDYE2B, MYO1G, VCX3A, TMEM50A, PRRX1, PPID, SPMIP10, THSD1, NFAM1, PCP4, PRICKLE4, LYZ, TBC1D28, SLC27A5, UBQLN4, TM4SF1, TMEM236,
TMPRSS7, GABRR1, TAS2R3, ZGLP1, SCEL, CREB3L3, LRRC26, NCAPG, ARR3, CARMIL3, TOPBP1, TOR2A, PODNL1, NXPE2, EFCAB3, METTL14, SPATA46, ARFIP2, HTR3A, IL1A, NMB, FAM209A, P3H3, GOLGA6B, TGFB3,
HRH4, FPR3, ALKBH7, CRYGA, APOO, HNRNPU, SLITRK1, CSDC2, MYADML2, CSK, MUC6, GNGT2, A1CF, TSPAN19, RIIAD1, VWA3A, SEZ6L, OR1B1, RPS20, CPA2, TUBB8, PHOSPHO1, PELI1, FAM181B, IP6K3,
TNFRSF18, GFRAL, ZNF648, SAC3D1, GMCL2, ZNF20, FAM216B, SLC38A11, LRRD1, PEAK3, CRIP1, TMPRSS15, LRRC71, CHCHD1, ACOT12, RNASE6, ERP44, LST1, P2RX7, IQCF1, HAO2, KY, PRDM13, PF4, ACOX2,
FCRLB, CCDC92, GPR6, DBH, MFAP4, CERS1, TMEM52B, SPI1, ARHGEF7, CIMAP1D, LTB4R2, CRYBB3, MOSPD3, SDR9C7, TBC1D9, SLC39A12, MSX1, NFS1, SLC25A41, GREP1, SCRT1, GJA9, RAD9B, MAG, SELE,
PTPN7, MMP10, FAM217A, LCN1, IGLL1, NOTUM, COPZ2, GCKR, ALKBH6, KIF6, PIP5K1B, TMEM42, SH3BP4, ANXA1, CXorf58, LRRC72, MAJIN, AWAT1, H4C3, AMHR2, SLN, CSGALNACT1, NOTCH2NLB, PDCD5, DMBX1,
COL6A5, THBD, CIB1, ZSCAN1, TBC1D8B, RNF133, GOLGA8T, TGM3, MRPL16, ROM1, SVEP1, COXFA4, EIF4E1B, FOLR1, TAS2R1, LETM1, PVRIG, SH3TC1, LMNTD1, SOX18, ZSWIM8, FBXO39
